Gene set: fluorouracil homo sapiens gpl550 gds848 chdir
Species: Homo sapiens
Database: Enrichr library Drug Perturbations from GEO 2014
Study: GDS848
Set type: genes differentially expressed after treatment with a drug or compound
Resource: http://www.ncbi.nlm.nih.gov/geo/

Up-regulated or higher (127):
12030 19545 AA453335 ABCG4 ABLIM1 AF009266 AF035278 AHCYL2 AJ251845 AK000787 AK001558 AK021555 AK023462 AK023528 AK023858 AK024405 AK026318 AK026787 AKAP11 AL049979 AL049987 AL117553 AL137284 AL157478 ALPL
APAF1 ASH1L AW511174 BRF1 BRPF3 BTBD18 BTBD3 BTG2 CACHD1 CAMTA2 CD207 CDKN1A CLTC CNTLN CPS1 D55641 D86974 DCTN4 DEF8 DHX8 DMPK DR1 DUSP8 EIF5 EP300
ESRRA FAM43A FBXL21P FBXO10 FOSL1 GASK1A H2BC6 H3C6 HNRNPK HYCC2 IER3IP1 IGLV6-57 IKZF5 ITGA9 KLK12 LGALS13 LINC00537 LPCAT2 MACC1 MAN1A2 MAT2B MED12 MED13L MINPP1 MYD88
NEAT1 NEDD4 NFRKB NMUR1 NOTCH2NLA NOTCH3 NR1I3 P2RX1 PABPC1 PDE4C PDPK1 PER1 PIK3R3 PLPP3 PTER RANBP2 REXO1 RHBDD1 RRM2B S100A7A SACM1L SAV1 SCARB2 SDHB SETD1B
SHOX2 SKI SLC5A6 SLC67A1 SNRNP48 SOS2 SPCS2 SRSF5 TM4SF4 TMEM184C TNFSF18 UBE2I UBIAD1 UBL3 UBOX5 ULK1 VEZT WASL WNK1 XPC Z36796 ZBTB46 ZNF117 ZNF205 ZNF234
ZNF460 ZNF687

Down-regulated or lower (129):
- 11868
- 19358
- 19529
- 19530
- 19532
- 19581
- 19586
- 19588
- 19700
- 20146
- AADAT (aminoadipate aminotransferase)
- ACOT13 (acyl-CoA thioesterase 13)
- ACTG1 (actin gamma 1)
- ADAMTS5 (ADAM metallopeptidase with thrombospondin type 1 motif 5)
- AF085997
- AF131788
- AKR1A1 (aldo-keto reductase family 1 member A1)
- AKR7A2 (aldo-keto reductase family 7 member A2)
- AL157472
- ALKBH3 (alkB homolog 3, alpha-ketoglutarate dependent dioxygenase)
- ASMT (acetylserotonin O-methyltransferase)
- BID (BH3 interacting domain death agonist)
- BIRC5 (baculoviral IAP repeat containing 5)
- BPNT1 (3'(2'), 5'-bisphosphate nucleotidase 1)
- BTG3 (BTG anti-proliferation factor 3)
- CDC6 (cell division cycle 6)
- CDK1 (cyclin dependent kinase 1)
- CDKN2C (cyclin dependent kinase inhibitor 2C)
- CENPU (centromere protein U)
- CIRSR (corepressor of RBPJ and splicing regulator)
- CLDN1 (claudin 1)
- COL9A2 (collagen type IX alpha 2 chain)
- COPG1 (coat protein complex I subunit gamma 1)
- COPS6 (COP9 signalosome subunit 6)
- CRYL1 (crystallin lambda 1)
- CRYM (crystallin mu)
- CTNNB1 (catenin beta 1)
- DENND2D (DENN domain containing 2D)
- DTL (denticleless E3 ubiquitin protein ligase adapter)
- DUT (deoxyuridine triphosphatase)
- EIF5A (eukaryotic translation initiation factor 5A)
- ELAVL1 (ELAV like RNA binding protein 1)
- EMB (embigin)
- ERCC1 (ERCC excision repair 1, endonuclease non-catalytic subunit)
- EXO1 (exonuclease 1)
- F12 (coagulation factor XII)
- FMNL1 (formin like 1)
- FNDC3A (fibronectin type III domain containing 3A)
- GAL (galanin and GMAP prepropeptide)
- GALE (UDP-galactose-4-epimerase)
- GASK1B (golgi associated kinase 1B)
- GINS2 (GINS complex subunit 2)
- GMPR (guanosine monophosphate reductase)
- GSTZ1 (glutathione S-transferase zeta 1)
- HCCS (holocytochrome c synthase)
- HES4 (hes family bHLH transcription factor 4)
- HMGN1 (high mobility group nucleosome binding domain 1)
- IGES (immunoglobulin E concentration, serum)
- IKBKE (inhibitor of nuclear factor kappa B kinase subunit epsilon)
- INSIG1 (insulin induced gene 1)
- KIF1B (kinesin family member 1B)
- LDHA (lactate dehydrogenase A)
- MAPK13 (mitogen-activated protein kinase 13)
- MATR3 (matrin 3)
- MCM3 (minichromosome maintenance complex component 3)
- MCM7 (minichromosome maintenance complex component 7)
- MELTF (melanotransferrin)
- MLH1 (mutL homolog 1)
- MTHFS (methenyltetrahydrofolate synthetase)
- MYO19 (myosin XIX)
- MYO5B (myosin VB)
- NDUFS8 (NADH:ubiquinone oxidoreductase core subunit S8)
- NME1 (NME/NM23 nucleoside diphosphate kinase 1)
- NOP56 (NOP56 ribonucleoprotein)
- NUTF2 (nuclear transport factor 2)
- OGDHL (oxoglutarate dehydrogenase L)
- PARP10 (poly(ADP-ribose) polymerase family member 10)
- PBK (PDZ binding kinase)
- PCLAF (PCNA clamp associated factor)
- PDZRN3 (PDZ domain containing ring finger 3)
- PFN1 (profilin 1)
- PHF19 (PHD finger protein 19)
- PIMREG (PICALM interacting mitotic regulator)
- PPP1CA (protein phosphatase 1 catalytic subunit alpha)
- PPP1R13B (protein phosphatase 1 regulatory subunit 13B)
- PPP1R2 (protein phosphatase 1 regulatory inhibitor subunit 2)
- PSEN1 (presenilin 1)
- PTPRCAP (protein tyrosine phosphatase receptor type C associated protein)
- RAC3 (Rac family small GTPase 3)
- RAN (RAN, member RAS oncogene family)
- RANBP1 (RAN binding protein 1)
- RECQL4 (RecQ like helicase 4)
- RFC2 (replication factor C subunit 2)
- RGS5 (regulator of G protein signaling 5)
- RIBC2 (RIB43A domain with coiled-coils 2)
- RNASEH2A (ribonuclease H2 subunit A)
- RNF2 (ring finger protein 2)
- SCAND1 (SCAN domain containing 1)
- SEPTIN8 (septin 8)
- SLC29A2 (solute carrier family 29 member 2)
- SMAGP (small cell adhesion glycoprotein)
- SNRPB (small nuclear ribonucleoprotein polypeptides B and B1)
- ST3GAL1 (ST3 beta-galactoside alpha-2,3-sialyltransferase 1)
- SYNC (syncoilin, intermediate filament protein)
- TAF6 (TATA-box binding protein associated factor 6)
- TAF6L (TATA-box binding protein associated factor 6 like)
- TALDO1 (transaldolase 1)
- TAPBPL (TAP binding protein like)
- TARS1 (threonyl-tRNA synthetase 1)
- TCFL5 (transcription factor like 5)
- TFF1 (trefoil factor 1)
- TFF3 (trefoil factor 3)
- TIMM8B (translocase of inner mitochondrial membrane 8 homolog B)
- TK1 (thymidine kinase 1)
- TP53 (tumor protein p53)
- TUBA3C (tubulin alpha 3c)
- TUBB2A (tubulin beta 2A class IIa)
- TYMS (thymidylate synthetase)
- UBE2T (ubiquitin conjugating enzyme E2 T)
- UHRF1 (ubiquitin like with PHD and ring finger domains 1)
- UTP11 (UTP11 small subunit processome component)
- VAMP5 (vesicle associated membrane protein 5)
- VPS45 (vacuolar protein sorting 45 homolog)
- WDR4 (WDR4 tRNA N7-guanosine methyltransferase non-catalytic subunit)
- WHR1 (winged helix repair factor 1)
- XRCC2 (X-ray repair cross complementing 2)
- Z36816
- ZFAND4 (zinc finger AN1-type containing 4)
- ZMYND10 (zinc finger MYND-type containing 10)
